Organism: Homo sapiens
Source: Enrichr library LINCS L1000 Chem Pert
Set type: genes differentially expressed after treatment with a drug or compound
Resource: https://clue.io/

Up-regulated or higher (102):
CXCL2, CXCL3, ABCG1, BHLHE41, DUSP1, SQSTM1, PRNP, CYP1B1, INHBA, BMP2, CD74, SOD2, NFKBIE, JUNB, LAMB3, DES, PELI1, HLA-E, DRAP1, PTGS2, PSMB8, MAPKAPK5, TNFRSF10B, FPGS, TAPBP,
IER5, TICAM1, P4HA2, TYMP, IL1A, CXCL8, FN1, LAMA3, NAMPT, CXCL1, PSMB9, KRT18, SDC4, FOSL1, CD9, IL6, TNIP1, HLA-G, SAT1, CSF2, PDLIM4, SLC2A6, BTG3, HLA-B, TRAF1,
TNFSF10, ISG20, PLAUR, CHERP, CYP4B1, TNFAIP2, CD47, G0S2, LRP12, GSDME, CDKN1A, BIRC3, CCL20, BCL3, CXCL13, DUSP5, TGM2, TFPI2, CXCL10, SEC22B, VEGFC, ME1, LAMC2, SFN, MSLN,
S100A2, TAP1, HBEGF, NFKBIA, TNFAIP6, IER3, TNFAIP3, ICAM1, MYH11, LIF, TGFA, IRF1, C3, PARP12, DRAM1, RELB, GCH1, HLA-C, IL32, CD55, FOS, NR3C1, HLA-F, IL15RA, PTHLH,
MAFF, DNAJB9

Down-regulated or lower (60):
PLAGL1, SLC1A1, NQO1, HOXA10, ENPP2, AOC1, MT1E, IDH1, SLC4A4, SORD, MAL, TCN1, RGS2, ACSM3, PBLD, SMAGP, PRKAR2B, PTPRN2, HOXC6, DCXR, LMNB1, PLK1, SFRP1, SERINC5, FGFR3,
IMPA2, SLC27A2, DHFR, CEACAM5, ERLIN2, NR2F1, CD99, DEPTOR, TOP2A, CENPE, SLC25A1, GSE1, NQO2, PXMP2, HSPB1, STMN1, VCAN, TNC, LY6E, PDGFRA, PROM1, CXCL14, AMFR, PLAAT3, HLA-DQA1,
TMT1A, IGFBP2, ASRGL1, CTSZ, DEFB1, OLFM4, NR2F2, DCN, CXCL12, TMEM97

Gene set: LJP009 HT29 24H-BX-795-10
